Gene list: loxapine-2016
Species: Homo sapiens
Database: Harmonizome dataset CMAP Signatures of Differentially Expressed Genes for Small Molecules
Set type: small molecule perturbation
Association: gene-small molecule associations by differential expression of gene following small molecule perturbation
Measurement: gene expression by microarray

Increased expression (100):
TES, IDH1, SND1-IT1, ATXN7, CCPG1, BTG2, ORC4, URGCP, CYP51A1, ANKRD12, CTH, RBM25, RPS2, ADISSP, MPHOSPH9, PGM3, PTGS2, H4C11, RAP1GAP, CETN1, MAGOHB, SCD, TRRAP, OCRL, DDX6,
POLD4, GCAT, NAA11, RGS1, GPX2, CPOX, LTB4R, IL22RA1, ABCA11P, SNTB1, SLC15A2, CHAC1, MSL3, TRAPPC14, COL4A2, MAGOH2P, EPS15, SMARCA2, LAMA4, ZMYM5, ESRRA, BCL7A, POMT1, SNX19, LRRK1,
B4GALT1, PIK3R2, ARAP1, CD82, ZC2HC1A, NBPF10, UBQLN4, STXBP1, CHMP1A, TBC1D17, MED13L, HADHA, DNM1, CUL4A, SPDEF, EGR3, SLC33A1, SOCS5, SULT1B1, CDHR2, MORC3, SEC23A, TMED7, ELOVL6, LILRB1,
TECPR2, INPP5D, G0S2, LUZP1, MTCL2, ZNF696, DAAM1, CHN2, AZI2, FUT8, EVI5, ADAM10, PARD3, STAG2, RP2, MACO1, ATP13A3, SLC22A4, SUMO1, VPS13D, USP46, KIFC1, SUCO, PPP2R5C, ANKRD36

Decreased expression (100):
- A1CF (APOBEC1 complementation factor)
- ABT1 (activator of basal transcription 1)
- ACTR8 (actin related protein 8)
- ADAM15 (ADAM metallopeptidase domain 15)
- ADAMTS12 (ADAM metallopeptidase with thrombospondin type 1 motif 12)
- ADAT1 (adenosine deaminase tRNA specific 1)
- ADGRE2 (adhesion G protein-coupled receptor E2)
- ALOX5AP (arachidonate 5-lipoxygenase activating protein)
- ANKRD46 (ankyrin repeat domain 46)
- AP1B1 (adaptor related protein complex 1 subunit beta 1)
- AP5S1 (adaptor related protein complex 5 subunit sigma 1)
- APBB3 (amyloid beta precursor protein binding family B member 3)
- APH1B (aph-1B gamma-secretase subunit)
- ARHGAP10 (Rho GTPase activating protein 10)
- ASH1L (ASH1 like histone lysine methyltransferase)
- ATAD2B (ATPase family AAA domain containing 2B)
- ATG7 (autophagy related 7)
- BAHD1 (bromo adjacent homology domain containing 1)
- BCL7B (BAF chromatin remodeling complex subunit BCL7B)
- BCL7C (BAF chromatin remodeling complex subunit BCL7C)
- C6orf47 (chromosome 6 open reading frame 47)
- CCDC6 (coiled-coil domain containing 6)
- CD33 (CD33 molecule)
- COQ3 (coenzyme Q3, methyltransferase)
- DEAF1 (DEAF1 transcription factor)
- DECR2 (2,4-dienoyl-CoA reductase 2)
- DHDDS (dehydrodolichyl diphosphate synthase subunit)
- DHRS7B (dehydrogenase/reductase 7B)
- DIP2A (DIP2 acetate--CoA ligase A)
- DOK2 (docking protein 2)
- DPF3 (double PHD fingers 3)
- DUSP5 (dual specificity phosphatase 5)
- ERCC3 (ERCC excision repair 3, TFIIH core complex helicase subunit)
- EVL (Enah/Vasp-like)
- EXD2 (exonuclease 3'-5' domain containing 2)
- FIBP (FGF1 intracellular binding protein)
- GDE1 (glycerophosphodiester phosphodiesterase 1)
- GMEB1 (glucocorticoid modulatory element binding protein 1)
- GORASP1 (golgi reassembly stacking protein 1)
- GRM6 (glutamate metabotropic receptor 6)
- GTF2IRD1 (GTF2I repeat domain containing 1)
- HAAO (3-hydroxyanthranilate 3,4-dioxygenase)
- HLA-DRB1 (major histocompatibility complex, class II, DR beta 1)
- HYI (hydroxypyruvate isomerase (putative))
- IL4R (interleukin 4 receptor)
- ILK (integrin linked kinase)
- INO80D (INO80 complex subunit D)
- INTS11 (integrator complex subunit 11)
- JMJD4 (jumonji domain containing 4)
- KCNS1 (potassium voltage-gated channel modifier subfamily S member 1)
- KIF18A (kinesin family member 18A)
- KRT38 (keratin 38)
- LHFPL2 (LHFPL tetraspan subfamily member 2)
- LUC7L (LUC7 like)
- MAFB (MAF bZIP transcription factor B)
- MAPK3 (mitogen-activated protein kinase 3)
- MAPKBP1 (mitogen-activated protein kinase binding protein 1)
- MPDU1 (mannose-P-dolichol utilization defect 1)
- MRPL16 (mitochondrial ribosomal protein L16)
- NDEL1 (nudE neurodevelopment protein 1 like 1)
- NDUFB6 (NADH:ubiquinone oxidoreductase subunit B6)
- NFIC (nuclear factor I C)
- OR1F1 (olfactory receptor family 1 subfamily F member 1)
- OR7E156P (olfactory receptor family 7 subfamily E member 156 pseudogene)
- P2RY2 (purinergic receptor P2Y2)
- PALS2 (protein associated with LIN7 2, MAGUK p55 family member)
- PCSK7 (proprotein convertase subtilisin/kexin type 7)
- PEMT (phosphatidylethanolamine N-methyltransferase)
- PGPEP1 (pyroglutamyl-peptidase I)
- PIGL (phosphatidylinositol glycan anchor biosynthesis class L)
- PTPN18 (protein tyrosine phosphatase non-receptor type 18)
- RAB8B (RAB8B, member RAS oncogene family)
- RABL3 (RAB, member of RAS oncogene family like 3)
- RARS1 (arginyl-tRNA synthetase 1)
- RHOH (ras homolog family member H)
- RNASEL (ribonuclease L)
- RNF146 (ring finger protein 146)
- RPS6KC1 (ribosomal protein S6 kinase C1)
- S1PR4 (sphingosine-1-phosphate receptor 4)
- SCYL2 (SCY1 like pseudokinase 2)
- SIRT6 (sirtuin 6)
- SLC25A22 (solute carrier family 25 member 22)
- SLC29A3 (solute carrier family 29 member 3)
- SLC35H1 (solute carrier family 35 member H1)
- SLC8B1 (solute carrier family 8 member B1)
- SLC9A8 (solute carrier family 9 member A8)
- SPR (sepiapterin reductase)
- STK25 (serine/threonine kinase 25)
- TCTA (T cell leukemia translocation altered)
- TCTN2 (tectonic family member 2)
- TGFBRAP1 (transforming growth factor beta receptor associated protein 1)
- TMEM115 (transmembrane protein 115)
- TMEM184B (transmembrane protein 184B)
- TPCN1 (two pore segment channel 1)
- TTC23 (tetratricopeptide repeat domain 23)
- UBE2NL (ubiquitin conjugating enzyme E2 N like (gene/pseudogene))
- XDH (xanthine dehydrogenase)
- ZDHHC7 (zDHHC palmitoyltransferase 7)
- ZNF32 (zinc finger protein 32)
- ZNRD2 (zinc ribbon domain containing 2)
